Budesonide_NCI-H2122
Homo sapiens, Harmonizome dataset Tahoe Therapeutics Tahoe 100M Perturbation Atlas

Budesonide perturbation in NCI-H2122 cell line (Tahoe Therapeutics)

Set type: drug perturbation
Association: gene-drug perturbation associations by differential expression of gene following drug perturbation
Measurement: gene expression by RNA-seq

Increased expression (100):
- GAPDH (glyceraldehyde-3-phosphate dehydrogenase)
- FN1 (fibronectin 1)
- ERRFI1 (ERBB receptor feedback inhibitor 1)
- ELL2 (elongation factor for RNA polymerase II 2)
- MT2A (metallothionein 2A)
- PDE10A (phosphodiesterase 10A)
- AKAP12 (A-kinase anchoring protein 12)
- TBL1XR1 (TBL1X/Y related 1)
- PDPK1 (3-phosphoinositide dependent protein kinase 1)
- DDIT4 (DNA damage inducible transcript 4)
- ESYT2 (extended synaptotagmin 2)
- CCNY (cyclin Y)
- HSP90B1 (heat shock protein 90 beta family member 1)
- NCOA3 (nuclear receptor coactivator 3)
- VIM (vimentin)
- POTEF (POTE ankyrin domain family member F)
- NEDD4L (NEDD4 like E3 ubiquitin protein ligase)
- MAML3 (mastermind like transcriptional coactivator 3)
- TBC1D22A (TBC1 domain family member 22A)
- ERO1A (endoplasmic reticulum oxidoreductase 1 alpha)
- PRRC2C (proline rich coiled-coil 2C)
- MT1X (metallothionein 1X)
- HNRNPH1 (heterogeneous nuclear ribonucleoprotein H1)
- AVL9 (AVL9 cell migration associated)
- ZNF654 (zinc finger protein 654)
- TAF15 (TATA-box binding protein associated factor 15)
- ASAP1 (ArfGAP with SH3 domain, ankyrin repeat and PH domain 1)
- AREG (amphiregulin)
- DYNC1H1 (dynein cytoplasmic 1 heavy chain 1)
- SETD5 (SET domain containing 5)
- RPL26 (ribosomal protein L26)
- GNPDA1 (glucosamine-6-phosphate deaminase 1)
- HNRNPA1 (heterogeneous nuclear ribonucleoprotein A1)
- SMAD3 (SMAD family member 3)
- ENO1 (enolase 1)
- DTNA (dystrobrevin alpha)
- ZFAND3 (zinc finger AN1-type containing 3)
- TAF1D (TATA-box binding protein associated factor, RNA polymerase I subunit D)
- NUCKS1 (nuclear casein kinase and cyclin dependent kinase substrate 1)
- NCKAP1 (NCK associated protein 1)
- GARS1 (glycyl-tRNA synthetase 1)
- PRKCA (protein kinase C alpha)
- TBC1D8 (TBC1 domain family member 8)
- SACK1A (scaffolding CK1 anchoring protein A)
- CANX (calnexin)
- MKI67 (marker of proliferation Ki-67)
- HSPG2 (heparan sulfate proteoglycan 2)
- SMYD3 (SET and MYND domain containing 3)
- RPL17-C18orf32 (RPL17-C18orf32 readthrough)
- FYN (FYN proto-oncogene, Src family tyrosine kinase)
- HLA-B (major histocompatibility complex, class I, B)
- PDLIM5 (PDZ and LIM domain 5)
- BTBD9 (BTB domain containing 9)
- HOMER2 (homer scaffold protein 2)
- RPS16 (ribosomal protein S16)
- HELZ (helicase with zinc finger)
- RNF213 (ring finger protein 213)
- TMEM165 (transmembrane protein 165)
- RRBP1 (ribosome binding protein 1)
- COG6 (component of oligomeric golgi complex 6)
- ARHGAP5 (Rho GTPase activating protein 5)
- TNFAIP8 (TNF alpha induced protein 8)
- RIGI (RNA sensor RIG-I)
- YBX1 (Y-box binding protein 1)
- EMP1 (epithelial membrane protein 1)
- TAF1 (TATA-box binding protein associated factor 1)
- APLP2 (amyloid beta precursor like protein 2)
- ZNF638 (zinc finger protein 638)
- DCAF7 (DDB1 and CUL4 associated factor 7)
- DIAPH2 (diaphanous related formin 2)
- ZFP36L1 (ZFP36 like 1 zinc finger CCCH-type)
- P4HB (prolyl 4-hydroxylase subunit beta)
- BRD4 (bromodomain containing 4)
- CD44 (CD44 molecule (IN blood group))
- EGR1 (early growth response 1)
- CLIC4 (CLIC family member 4)
- RASSF8 (Ras association domain family member 8)
- UBE2K (ubiquitin conjugating enzyme E2 K)
- AGPAT5 (1-acylglycerol-3-phosphate O-acyltransferase 5)
- CLASP1 (cytoplasmic linker associated protein 1)
- RBPJ (recombination signal binding protein for immunoglobulin kappa J region)
- GMDS (GDP-mannose 4,6-dehydratase)
- LSAMP (limbic system associated membrane protein)
- NPAS2 (neuronal PAS domain protein 2)
- ST3GAL6 (ST3 beta-galactoside alpha-2,3-sialyltransferase 6)
- PPP1R12B (protein phosphatase 1 regulatory subunit 12B)
- FUBP1 (far upstream element binding protein 1)
- WSB1 (WD repeat and SOCS box containing 1)
- NEMF (nuclear export mediator factor)
- SEC31A (SEC31 homolog A, COPII component)
- SRRM1 (serine and arginine repetitive matrix 1)
- HSPA5 (heat shock protein family A (Hsp70) member 5)
- OSBPL8 (oxysterol binding protein like 8)
- UBR2 (ubiquitin protein ligase E3 component n-recognin 2)
- COL5A1 (collagen type V alpha 1 chain)
- FNDC3B (fibronectin type III domain containing 3B)
- ANKRD33B (ankyrin repeat domain 33B)
- SFMBT2 (Scm like with four mbt domains 2)
- EWSR1 (EWS RNA binding protein 1)
- RUNX1 (RUNX family transcription factor 1)

Decreased expression (100):
FTL IFIT2 MAP4K4 B4GALT5 MDM2 LAMB3 NR3C1 SLC38A1 IFIH1 CEACAM5 TAX1BP1 NPTN ERC2 MAP4K5 DSCAM SRPK2 KRT17 BACE2 RPS19 H3-3B CEACAM6 HSP90AA1 SEMA3A ACVR1 DICER1
IFIT3 GOLGA4 NAMPT RAB8B ARID4B KDM6A SMURF1 OGA PTMA NEK7 RPS24 GCLC RNF149 RAB1A RBM39 RAP1B UBC MYO5B PLAUR RPL35A S100A6 SMCHD1 TRA2A SAR1A STC1
TNIP1 RBFOX2 YWHAZ ACSL3 KTN1 EML4 NPEPPS MAST4 AKAP9 MXD1 RPS29 RICTOR OASL SLC7A11 POLR2A JUN MARCHF6 RAB3GAP1 CAPZA1 RPLP2 RNASE3 GNA13 CDK6 CXXC1 SNX9
CTNNA1 ARHGEF12 B2M UBE2D3 ZC3HAV1 KYNU REPS1 RB1CC1 PTPN12 MAP1B XPR1 AFF4 TPT1 MUC16 SERPINE1 GPBP1L1 FHIP1A MGAT5 GPCPD1 ABLIM1 PICALM LUC7L2 AFAP1 SPATS2L RABGEF1
